Organism: Homo sapiens
Source: Enrichr library LINCS L1000 Chem Pert
Set type: genes differentially expressed after treatment with a drug or compound
Resource: https://clue.io/

Up-regulated or higher (114):
AAK1, ACOT13, ADD3, ADH1B, ALDH5A1, ANPEP, ATF3, ATP2C1, AZU1, BEX1, BID, BMP2, BSG, C1QTNF3, CAPG, CCL4, CCL5, CCN1, CCN2, CD3D, CELF2, CFB, CFLAR, CHAC1, COL4A5,
COL5A2, CRYAB, CST7, CTSG, CXCL13, CXCL9, CYBA, CYP1A1, DEPTOR, DNPH1, DUSP1, DUSP2, DUSP6, EGR1, EGR3, ELANE, EMP3, ERBB4, FAM8A1, FBN1, FHL1, FOS, FOSB, FST, GADD45B,
GNAI1, GPC3, GPM6B, GRB14, GSN, HACD1, HCLS1, HOMER3, HP, IFITM1, IFITM2, IFITM3, IGFBP7, IL2RG, INPP4B, ITM2A, JUN, KDELR3, LAGE3, LAMP3, LOX, LPXN, MARCHF6, MCL1, MEF2C,
METRN, MFAP5, MICB, MSN, MXI1, MXRA7, MYL9, NME4, NQO2, NR4A2, NREP, PAK1, PAM, PDZK1, PITPNC1, PLCB1, PRKAR2B, PTER, PTGS1, RBP4, ROBO1, SERPINF1, SH3BGRL, SLC26A2, SMYD3,
SRPRA, STC1, TF, THBS4, TNNT1, TPBG, TRBC1, TSPAN1, TXNIP, VAMP7, WFDC2, WWTR1, ZIC1, ZNF91

Down-regulated or lower (104):
ACTB, AHNAK, AKR1B10, ALCAM, AQP3, ATMIN, ATP1B1, B4GALT5, BLCAP, BLMH, BMP7, CAMK2N1, CANT1, CASC3, CD24, CDC20, CDC25A, CDC25B, CDK1, CEACAM5, CEBPB, CKS1B, CLTA, CSE1L, CSTF1,
CYP1B1, DEGS1, DHCR24, DNAJB1, EIF4A1, ELOVL1, FASN, FBL, FGFR2, GARRE1, GCH1, GDI2, GID8, GPX2, HILPDA, HSP90AA1, HSPA1A, HSPA8, HSPH1, IARS2, IGFBP5, INHBB, JCHAIN, JPT2, KMO,
KRT15, KRT23, KRT7, LBR, LRIG1, MELK, MKNK2, MSL1, MTHFD2, NELFCD, NET1, NKX3-1, NOP56, NUCKS1, NUP62, NVL, OPN3, PBX1, PCNA, PNP, PSMA7, PSMD3, RAB22A, RAE1, RBM38,
RIN2, RPS4Y1, RRBP1, RRM2, SCAND1, SDHC, SEPTIN9, SLC24A3, SLC2A1, SMC4, SNRPB, SQLE, SRSF5, SRSF6, STAU1, TDO2, TFAP2C, TIMM9, TM9SF3, TOP2A, TXLNA, TYMS, UBE2C, UBE3C, VAPB,
XBP1, YWHAB, ZMIZ1, ZNF217

Gene list: LJP006 SKBR3 24H-CGP-60474-0.37
